Set: CPC015 NPC 24H-cgp 71683 hydrochloride-10.0
Species: Homo sapiens
Database: Enrichr library LINCS L1000 Chem Pert
Set type: genes differentially expressed after treatment with a drug or compound
Resource: https://clue.io/

Up-regulated or higher (111):
KCNJ5, CDX1, IL15, NR4A2, DPYSL4, ADAMTS8, KCTD12, FBLN2, CLCNKB, MEIS3P1, TNFRSF11B, EBP, PLSCR2, IGLL1, CCL25, FSCN1, TMEM132A, KCNK5, TDRD3, SGF29, CD80, PIGF, ADRA2A, KRT84, PRNP,
ACAD8, AKAP13, TBC1D1, KCNQ4, C5, PLXDC1, ITIH3, MTMR7, AKR1C2, DPF2, NR0B1, ITGA7, RFX1, TOX4, QKI, VEGFA, SLC29A1, ESR1, MAGOHB, NSUN6, TNPO2, ZNF768, INVS, UBQLN2, MRPL12,
SMC1A, LZTS1, OGG1, AOX1, SLC3A2, GAPDH, FLT1, XK, CPED1, FLNA, SQLE, TRPM3, PPP2R5C, MT1G, TBXA2R, PGAM1, ALG8, TFCP2, GOLPH3, IFNW1, NRF1, NPRL3, ORC1, CTF1, SPINK2,
ANP32A, NBR1, KCNMA1, NRXN2, CYP2R1, CYP51A1, KDM4A, RPA2, NASP, RBM15B, KCNJ12, PTPN21, RPL18, ALDH1L1, TNK2, BRD3OS, LMO4, PDLIM4, ADRA2B, PTMA, NR0B2, NCR3, MDN1, DEFB1, AGPAT5,
ADH5, ATP2A3, PPP1R14B, ZNF446, PAH, PRDX6, NQO2, ITGBL1, PMAIP1, MAP2K2, MLNR

Down-regulated or lower (139):
ILRUN, SCAND1, CENPN, FN3K, ZMYM2, APRT, H2BC8, COPE, ASPH, CETN3, PUF60, FRMD4B, AKT1, DTNB, RUVBL1, ACSF2, SENP6, TGFBR2, PIGB, CRISP3, RAB27A, CALR, CCHCR1, CLCA2, FBXO11,
COL10A1, CCL22, CA12, ASAP3, TJP1, CHI3L1, TMA16, EPS8, CACFD1, ETNK2, ADCY2, SRC, ESRRA, TPD52L2, ATP6V1C1, TSLIG2, ECPAS, OXCT1, CYP1A1, MACF1, GRK3, ERBB2, TMEM230, ARHGAP25, EEA1,
H2BC12, GPRC5B, DHRS2, PTK2, CMA1, DDR1, HNF4A, ALDH6A1, CDK2, CELSR3, FBN2, APOC4, NET1, CIB2, ABCE1, ADGRE3, HFE, CALM3, DNAJC9, COPB2, FAM168A, IDH2, CD27, CRYZ, ALDH18A1,
EGFR, PRKACA, HDAC6, MTFR1, LINC00574, AJAP1, ATP6V1D, CDKN2D, CADM4, BTBD7, DNAJC1, ASGR2, CRYBB1, ZNF862, GAPVD1, ASIC3, C1QL1, BCL7A, ANKRD36BP2, KIFBP, IQGAP1, ZNF821, RPL39L, CDC25A, CDC42BPA,
ETV5, BLCAP, ABCF3, EPX, FASTKD1, EML3, NGRN, NTRK2, C8A, KIF14, EXOC7, STAT5B, AMACR, CASP7, DLGAP1, CACYBP, CNPY2, CYTL1, ZNF83, EHBP1, CLTCL1, CD7, CNOT4, DLG3, CBLB,
CASP3, FAS, BHLHE40, ACSL5, DPT, PIK3R4, CD164, SLC25A16, KIAA0319L, CACNA1G, TEDC2, ETHE1, CRK, NRIP1
